Gene set: EEF2
Organism: Homo sapiens
Source: Harmonizome dataset CM4AI KOLF21J CRISPRi Gene Perturbation Atlas
Set type: gene perturbation
Association: gene-gene perturbation associations by differential expression of gene A following perturbation of gene B
Measurement: gene expression by RNA-seq
eukaryotic translation elongation factor 2. This gene encodes a member of the GTP-binding translation elongation factor family. This protein is an essential factor for protein synthesis. It promotes the GTP-dependent translocation of the nascent protein chain from the A-site to the P-site of the ribosome. This protein is completely inactivated by EF-2 kinase phosporylation. [provided by RefSeq, Jul 2008] (NCBI Entrez Gene Database, 1938)

Increased expression (272):
NXPH4, ACTL6B, BATF2, LPO, PLGLB1, TIGD3, ST18, LMO2, LRRC39, CCDC60, LRRN4CL, GGACT, GDF5, TLR2, C9, CCR9, IL15RA, ALOX12B, ERFE, BTBD19, NOTO, ATP6V0A4, SLC13A5, INSL6, CHRNA10,
GUCY2D, SLC38A8, ART1, SCGB3A1, SLC6A18, TMPRSS11A, DCAF4L1, MS4A4E, INHBC, SCN2A, SLC46A3, NECAB2, TXLNB, HEATR9, IKBKE, LY86, NANOS3, PCDHB4, LYST, BTLA, GADL1, ABCG4, ZNF556, SLC28A2, KCNE1,
DPPA3, SHE, PRDM13, TMC3, RPEL1, OTUD6A, HCRTR2, SLC23A3, CASP4, CLEC19A, OR10A6, SH2D7, KCNJ4, TMEM100, AADACL3, SCNN1G, GABRA4, CIITA, FAM181B, CIMIP2B, ALDOB, AVPR1B, VN1R1, TRPC7, SRGN,
CEACAM7, LMNTD1, IGSF23, KCNK9, GCSAM, TRPA1, SEPTIN14, TLE7, STING1, CIROZ, ADAMTSL4-AS2, LOC124903233, CFAP97D2, GLYATL1B, VXN, CPLANE2, KASH5, PIERCE2, THAP12, PUDP, LAMTOR1, MS4A3, KLHL33, ACTL10, IL36G,
IZUMO1, ATP13A5, DNAI2, FPR3, FPR2, TBX22, HNF4A, CFHR3, SVEP1, PTPRQ, SERTAD1, VCX3B, PGA3, PRR4, CREB3L3, C1QTNF2, SLAMF1, SH3TC2, ADAR, MIA, TLR5, NXPE4, SIX3, LOC105378220, ADGRF5,
PRH2, AKR1B15, TCEA3, RAD21L1, EDN3, CST4, AQP7, CYSLTR1, OR5H14, FNDC8, GAL3ST2, GSC2, FADS6, ANKRD33, IL12B, FCN3, PLA2G4D, LDLRAD2, FBXL5, LY6G6D, C17orf107, SCML4, CCAR1, PRSS38, LYL1,
SPEF1, HCFC1R1, TEX19, KLK11, DCDC2B, MLIP, TBX1, HK3, MUC16, C1QBP, SCUBE2, CALHM2, FAM177B, NIPAL4, KCNF1, CDH19, HUS1B, TBXA2R, SCNN1B, LMOD3, SERPINI2, CYP4Z1, C10orf90, ITIH6, TMPRSS13,
MASTL, NELL1, CLNK, BTG4, IL17D, LANCL3, SCIN, DEFB123, TPH1, SLC6A13, ZC2HC1B, SERPINB8, GOLGA8M, ERVV-2, PRG2, SLITRK6, MT1A, STEAP3, TSPAN16, DLEC1, RNF224, TRPM8, PRAP1, GOLGA8T, FGF4,
TOMM40L, GPX1, DNAI4, CYP2S1, PSMC4, TMEM196, ERICH5, NUDT17, PRKAR1A, PITPNB, DUSP13B, SEMG1, PID1, UTP11, COBL, PCSK6, NUBP1, XRCC3, BRD2, EHD4, SSPN, FGF2, CHKA, GTPBP1, PCDHB9,
USP20, SLC13A4, RFXANK, ARF6, SP1, GANAB, PPP4R4, TNFRSF12A, HECTD4, MRPL15, PRDX3, FAM222B, NDUFB3, RIOX2, RAB8B, SALL4, NR3C1, PRIMA1, GCNT4, ZBTB5, PSME3IP1, DTNA, RHOC, TMEM106B, NFIC,
AEBP2, SUMO1, ZNF347, MAPK9, PHC1, ACAD9, THOC7, NELL2, UBE2T, NPIPA1, FAM8A1, CATSPERE, KIAA0586, ISG20L2, QSOX1, ARHGEF17, SHISA9, KIF23, ACTR5, POFUT4, PNO1, UTP14A

Decreased expression (136):
- LURAP1 (leucine rich adaptor protein 1)
- TMEM236 (transmembrane protein 236)
- TWIST2 (twist family bHLH transcription factor 2)
- HID1 (HID1 domain containing)
- GNG3 (G protein subunit gamma 3)
- ZFAND2B (zinc finger AN1-type containing 2B)
- SYN3 (synapsin III)
- OR1F1 (olfactory receptor family 1 subfamily F member 1)
- ACOT2 (acyl-CoA thioesterase 2)
- TFIP11 (tuftelin interacting protein 11)
- FITM2 (fat storage inducing transmembrane protein 2)
- HLA-DRB1 (major histocompatibility complex, class II, DR beta 1)
- TLCD2 (TLC domain containing 2)
- PDE5A (phosphodiesterase 5A)
- SLC35A5 (solute carrier family 35 member A5)
- METTL5 (methyltransferase 5, N6-adenosine)
- USP18 (ubiquitin specific peptidase 18)
- AGER (advanced glycosylation end-product specific receptor)
- ETFDH (electron transfer flavoprotein dehydrogenase)
- ABITRAM (actin binding transcription modulator)
- NGEF (neuronal guanine nucleotide exchange factor)
- ADORA2A (adenosine A2a receptor)
- LSM11 (LSM11, U7 small nuclear RNA associated)
- RASGRP3 (RAS guanyl releasing protein 3)
- ROBO2 (roundabout guidance receptor 2)
- MTERF3 (mitochondrial transcription termination factor 3)
- PRODH (proline dehydrogenase 1)
- PRSS36 (serine protease 36)
- PKD2L1 (polycystin 2 like 1, transient receptor potential cation channel)
- CFAP276 (cilia and flagella associated protein 276)
- NR4A2 (nuclear receptor subfamily 4 group A member 2)
- SLC22A9 (solute carrier family 22 member 9)
- H4C13 (H4 clustered histone 13)
- ETV7 (ETS variant transcription factor 7)
- FGFR3 (fibroblast growth factor receptor 3)
- XXYLT1 (xyloside xylosyltransferase 1)
- PGLYRP1 (peptidoglycan recognition protein 1)
- MLANA (melan-A)
- SPDYE17 (speedy/RINGO cell cycle regulator family member E17)
- ARHGEF38 (Rho guanine nucleotide exchange factor 38)
- OR2A14 (olfactory receptor family 2 subfamily A member 14)
- NR1I2 (nuclear receptor subfamily 1 group I member 2)
- XKR7 (XK related 7)
- FOXL2 (forkhead box L2)
- BST1 (bone marrow stromal cell antigen 1)
- GLIPR1L2 (GLIPR1 like 2)
- CEP19 (centrosomal protein 19)
- KRTAP13-4 (keratin associated protein 13-4)
- EPHA10 (EPH receptor A10)
- HLA-DOB (major histocompatibility complex, class II, DO beta)
- DND1 (DND microRNA-mediated repression inhibitor 1)
- AMH (anti-Mullerian hormone)
- DCAF12L1 (DDB1 and CUL4 associated factor 12 like 1)
- RAB27B (RAB27B, member RAS oncogene family)
- RNF128 (ring finger protein 128)
- PHOX2A (paired like homeobox 2A)
- HCK (HCK proto-oncogene, Src family tyrosine kinase)
- HSD17B8 (hydroxysteroid 17-beta dehydrogenase 8)
- DNAH7 (dynein axonemal heavy chain 7)
- PPP1R3C (protein phosphatase 1 regulatory subunit 3C)
- FRZB (frizzled related protein)
- BAHCC1 (BAH domain and coiled-coil containing 1)
- SLC71A1 (solute carrier family 71 member 1)
- EP400 (E1A binding protein p400)
- TCP11L2 (t-complex 11 like 2)
- RENBP (renin binding protein)
- PCDHGA6 (protocadherin gamma subfamily A, 6)
- OSBP (oxysterol binding protein)
- PBXIP1 (PBX homeobox interacting protein 1)
- CELSR2 (cadherin EGF LAG seven-pass G-type receptor 2)
- PFKP (phosphofructokinase, platelet)
- NTF3 (neurotrophin 3)
- ACTR2 (actin related protein 2)
- C5orf47 (chromosome 5 open reading frame 47)
- GABRA3 (gamma-aminobutyric acid type A receptor subunit alpha3)
- NKIRAS2 (NFKB inhibitor interacting Ras like 2)
- MUC12 (mucin 12, cell surface associated)
- SGF29 (SAGA complex associated factor 29)
- TXNL1 (thioredoxin like 1)
- CNIH4 (cornichon family member 4)
- RFLNB (refilin B)
- PTPRO (protein tyrosine phosphatase receptor type O)
- ADAMTS5 (ADAM metallopeptidase with thrombospondin type 1 motif 5)
- STUM (stum, mechanosensory transduction mediator homolog)
- SAT2 (spermidine/spermine N1-acetyltransferase family member 2)
- NIN (ninein)
- C16orf95 (chromosome 16 open reading frame 95)
- USP3 (ubiquitin specific peptidase 3)
- ETS2 (ETS proto-oncogene 2, transcription factor)
- DHX35 (DEAH-box helicase 35)
- IGSF11 (immunoglobulin superfamily member 11)
- TBCC (tubulin folding cofactor C)
- ERGIC1 (endoplasmic reticulum-golgi intermediate compartment 1)
- ATXN7L3 (ataxin 7 like 3)
- GNAS (GNAS complex locus)
- COL16A1 (collagen type XVI alpha 1 chain)
- CMTM1 (CKLF like MARVEL transmembrane domain containing 1)
- GATAD2B (GATA zinc finger domain containing 2B)
- SERPINH1 (serpin family H member 1)
- BRSK1 (BR serine/threonine kinase 1)
- SFXN4 (sideroflexin 4)
- ELMO1 (engulfment and cell motility 1)
- GSE1 (Gse1 coiled-coil protein)
- EEIG2 (EEIG family member 2)
- RPLP2 (ribosomal protein lateral stalk subunit P2)
- ZDHHC1 (zDHHC palmitoyltransferase 1)
- SMIM10L2A (small integral membrane protein 10 like 2A)
- KEL (Kell metallo-endopeptidase (Kell blood group))
- TUBB3 (tubulin beta 3 class III)
- SLC25A53 (solute carrier family 25 member 53)
- KRABD3 (KRAB domain containing 3)
- OTX1 (orthodenticle homeobox 1)
- SKP2 (S-phase kinase associated protein 2)
- DNAJC27 (DnaJ heat shock protein family (Hsp40) member C27)
- NT5DC3 (5'-nucleotidase domain containing 3)
- ORAI3 (ORAI calcium release-activated calcium modulator 3)
- TWF1 (twinfilin actin binding protein 1)
- ACP1 (acid phosphatase 1)
- TES (testin LIM domain protein)
- NSMCE2 (NSE2 SUMO ligase component of SMC5/6 complex)
- ERBB3 (erb-b2 receptor tyrosine kinase 3)
- ACMSD (aminocarboxymuconate semialdehyde decarboxylase)
- MKNK1 (MAPK interacting serine/threonine kinase 1)
- ATP11B (ATPase phospholipid transporting 11B (putative))
- ADGRG2 (adhesion G protein-coupled receptor G2)
- ENOSF1 (enolase superfamily member 1)
- LRP1B (LDL receptor related protein 1B)
- SLC35F2 (solute carrier family 35 member F2)
- SLCO4C1 (solute carrier organic anion transporter family member 4C1)
- EEF2 (eukaryotic translation elongation factor 2)
- KCNT2 (potassium sodium-activated channel subfamily T member 2)
- FAM53B (family with sequence similarity 53 member B)
- ANO5 (anoctamin 5)
- CAPG (capping actin protein, gelsolin like)
- SHCBP1 (SHC binding and spindle associated 1)
- ISCU (iron-sulfur cluster assembly enzyme)
